Gene set: autism spectrum disorder DOID-0060041 human GSE25507 sample 1027
Species: Homo sapiens
Database: Enrichr library Disease Perturbations from GEO
Study: GSE25507
Set type: genes differentially expressed in disease samples or models against controls
Resource: http://www.ncbi.nlm.nih.gov/geo/

Up-regulated or higher (276):
ABHD17A, ACSL1, ADGRG1, ADM, AKR1C3, ANXA3, APEX1, APMAP, ARL4C, ARL6IP4, ARPC3, ATF4, ATP5F1B, BAG6, BCL2A1, BEX3, BIN2, BLOC1S5, BOLA2, BRD2, BTG2, BTN3A2, C12orf57, CAPNS1, CCL3,
CCL4, CCL5, CCND3, CCR3, CD160, CD2, CD247, CD27, CD37, CD38, CD3D, CD48, CD52, CD55, CD63, CD81, CD99, CDA, CDC25B, CDK5RAP3, CEBPD, CFD, CFL1, CHCHD2, CHST2,
CLIC3, CRELD2, CST3, CST7, CTSW, CX3CR1, CXCL8, CYAT1, CYFIP2, DCAF6, DDX39B, DDX5, DENND2D, DGKA, DPEP2, DUSP1, DYSF, EEF1B2, EIF3CL, EIF3D, EIF3G, EIF3H, EIF3K, EIF4B, EVL,
FCMR, FGFBP2, FKBP5, FLNA, FOS, FPR2, FXYD5, G0S2, GAPDH, GIMAP7, GNAI2, GNG11, GNLY, GOLGA8B, GOLGA8H, GSTK1, GZMA, GZMB, GZMH, GZMK, H3C10, HAUS4, HBA1, HBB, HBG2,
HLA-B, HLA-DPA1, HLA-DQA1, HLA-DRA, HLA-DRB1, HLA-DRB4, HLA-DRB5, HLA-G, HLA-J, HSP90AB1, HSPA8, ICAM2, ID2B, IER2, IFNGR2, IGK, IGKC, IGKV1-5, IGKV1OR2-108, IGKV3D-15, IGKV4-1, IGL, IGLL3P, IGLV1-36, IGLV2-11,
IGLV2-23, IL10RA, IL18RAP, IL1B, IL1R2, IL2RB, IL2RG, IL32, IL7R, ITGAL, ITK, ITM2C, JUNB, KIR2DS2, KLRD1, KLRF1, KLRK1, LAMTOR5, LCK, LDHA, LILRA6, LILRB3, LINC01000, LINC01002, LOC100287927,
LOC100510224, LOC652493, LSM7, LSP1, LTA4H, LUZP6, MAP3K7CL, MCEMP1, METRNL, MICAL1, MIF, MLIP, MSN, MT-ATP6, MT-CO1, MT-CO2, MT-ND2, MYL6, MYO1G, MZB1, NACA, NAMPT, NDUFB11, NDUFS5, NEDD8,
NFKBIA, NKG7, NLRC5, NOSIP, NPIPB5, NPM1, NRGN, OST4, P2RY8, PAPSS1, PF4, PFDN5, PFN1, PGGHG, PILRB, PKD1P1, PLAAT4, PLAC8, PPBP, PPIB, PPP1CA, PRDX1, PRF1, PRKCH, PSMA6,
PSMB4, PSMB8, PTGES3, PTMA, PTMAP5, PTPN6, PTPRC, PTPRCAP, RAB24, RABAC1, RAC2, RACK1, RPL11, RPL13AP6, RPL22, RPL32, RPL35, RPL36A, RPL36AL, RPL4, RPL6, RPL8, RPLP2, RPN2, RPS25,
RPS5, RPS6, RPS8, RUNX3, S100A12, SASH3, SAT1, SDF2L1, SEC11C, SEC31B, SH3BGRL3, SIGIRR, SKAP1, SLC25A3, SLC25A6, SLC38A1, SNRPD2, SOD1, SPON2, SRSF2, SSR2, SSR4, SYTL1, TBC1D10C, TBCB,
TBX21, TCF7, THEMIS2, TLE5, TMC8, TNFRSF1B, TPST2, TRAC, TRAV20, TRBC1, TSPO, TSPOAP1-AS1, TUBA1B, TUBA1C, TUBA4A, TUBB, TUBB1, UPP1, UXT, VAMP8, VOPP1, WASH2P, YBX1, ZAP70, ZFP36,
ZNF266

Down-regulated or lower (324):
ACTG1, ADA2, ADAR, ADGRE2, ADGRE5, ALDH2, ALDOA, ALOX5AP, AMD1, AMPD2, ANKRD13A, AP1S2, AP3S1, APLP2, ARHGAP25, ARHGEF18, ARRDC3, ATG2A, ATP6V0B, ATP6V0D1, ATP6V1A, ATP6V1B2, B4GALT5, BASP1, BLOC1S2,
BST1, C5AR1, CALM2, CAMP, CAP1, CCDC28A, CCNI, CCR1, CCR2, CD14, CD300LF, CD302, CD36, CD93, CDC42EP3, CDIPT, CDK2AP1, CDKN1B, CFP, CHI3L1, CHMP3, CHST15, CKLF, CLEC4E, CLIC1,
CMPK2, CMTM2, CMTM6, COX6B1, COX8A, CPPED1, CREB5, CRLF3, CSF2RB, CSK, CSTA, CTSB, CTSS, CXCR1, CXCR2, CXCR4, DDX60, DEDD2, DEFA3, DEFA4, DEK, DENND5A, DYNLT1, EFHD2, EMB,
EPSTI1, EVI2A, FAM8A1, FAU, FBXL5, FCGR3B, FCGRT, FCN1, FGL2, FGR, FOLR3, FRAT1, FRAT2, FTH1P5, FTL, GABARAP, GABARAPL2, GAPT, GAS5, GIMAP4, GLIPR2, GMFG, GNG5, GPX1, GRN,
H2AC18, H2AC6, H2BC12, H3-3B, H3P6, HEBP2, HERC5, HIF1A, HLA-C, HMGB2, HMGN2, HMGN4, HNRNPA1, HSD17B11, HSPA6, HSPBAP1, ICAM3, IFI30, IFI44, IFI44L, IFI6, IFIT1, IFIT2, IFIT3, IFIT5,
IFITM2, IGF2R, IRF7, IRF8, IRF9, IRS2, ISCU, ISG15, ITM2B, JAML, JARID2, KCNJ2, KCTD12, KPNB1, KRT23, LAMP1, LAMP2, LAMTOR4, LAPTM4A, LAPTM5, LAT2, LBR, LILRA3, LITAF, LMO2,
LOC100133583, LOC100509635, LOC100509703, LRRC25, LRRK2, LTF, LY6E, LY75, LY96, LYSMD2, MAP3K5, MED25, MEGF9, MFSD1, MKNK2, MMADHC, MNDA, MPEG1, MRFAP1, MS4A6A, MSRB1, MT1H, MT2A, MX1, MX2,
MXD1, MYADM, MYD88, MYO1F, NADK, NAGK, NAPSB, NARS1, NBPF11, NBPF14, NBPF15, NCF1, NCF1C, NCF2, NCOA4, NDEL1, NDUFA1, NDUFB9, NEK7, NFE4, NINJ1, NOP10, NOP53, NPTN, NQO2,
NUDT3, OAS3, OASL, OLIG1, P2RY13, PACSIN2, PAN3, PARP12, PCBP1, PECAM1, PELI2, PGAM1, PHF11, PI3, PLBD1, PLP2, PPP1R18, PPT1, PROK2, PRR13, PSAP, PSME1, PTAFR, PTTG1IP, PYCARD,
QPCT, R3HDM4, RAB10, RAB11FIP1, RAB31, RAB5IF, RAB8A, RAC1, RALBP1, RASSF3, RBCK1, RBP7, RBPJ, RELL1, RGS2, RHOG, RIGI, RNASE6, RNASEK, RNASET2, RPL13, RPL14, RPL19, RPL27, RPL36,
RPLP0, RPS12, RPS14, RPS14P3, RPS15, RPS2, RPS21, RPS26, RPS29, RPS3, RPS9, RSAD2, RSPH10B2, RTN3, S100A6, S100A9, S100P, SAMD9, SCO2, SDCBP, SEC14L1, SECTM1, SELL, SERINC3, SHISA5,
SHOC2, SIGLEC5, SLC71A2, SLPI, SMDT1, SNHG8, SORL1, SPOPL, SQOR, SRXN1, STAT1, STAT2, STEAP4, TAGLN2, TALDO1, TAX1BP3, TDP2, TIMP1, TIMP2, TKT, TM2D3, TMBIM6, TMEM123, TMEM140, TMEM176A,
TMEM230, TMEM258, TMEM71, TMSB10, TNFSF13B, TOMM7, TPD52L2, TRAPPC5, TREX1, TRMT112, TSEN34, TYMP, TYROBP, UBA52, UBC, UBE2E1, USP15, VCAN, VNN2, VPS4B, WARS1, WLS, YPEL3, YPEL5
